# BRD-K22006123_4-morpholino-N-phenyl-6-(pyrrolidin-1-yl)-1,3,5-triazin-2-amine hw-gc-act03_A375_24.0_h_10.0_um

Organism: Homo sapiens
Source: Harmonizome dataset LINCS L1000 CMAP Signatures of Differentially Expressed Genes for Small Molecules
Set type: small molecule perturbation
Association: gene-small molecule associations by differential expression of gene following small molecule perturbation
Measurement: gene expression by L1000 assay

Increased expression (63):
- CREM (cAMP responsive element modulator)
- CTSK (cathepsin K)
- IL1RN (interleukin 1 receptor antagonist)
- DCT (dopachrome tautomerase)
- CLU (clusterin)
- UCHL1 (ubiquitin C-terminal hydrolase L1)
- DUSP5 (dual specificity phosphatase 5)
- SAT1 (spermidine/spermine N1-acetyltransferase 1)
- TYRP1 (tyrosinase related protein 1)
- CXCL8 (C-X-C motif chemokine ligand 8)
- PEG10 (paternally expressed 10)
- SPP1 (secreted phosphoprotein 1)
- MAPK13 (mitogen-activated protein kinase 13)
- DSP (desmoplakin)
- ISG20 (interferon stimulated exonuclease gene 20)
- HEBP1 (heme binding protein 1)
- NEAT1 (nuclear paraspeckle assembly transcript 1)
- CD300A (CD300a molecule)
- DHRS7 (dehydrogenase/reductase 7)
- DUSP22 (dual specificity phosphatase 22)
- SNCA (synuclein alpha)
- CPS1 (carbamoyl-phosphate synthase 1)
- RRAGD (Ras related GTP binding D)
- AHNAK (AHNAK nucleoprotein)
- CTSB (cathepsin B)
- SLC16A6 (solute carrier family 16 member 6)
- SHTN1 (shootin 1)
- STEAP1 (STEAP family member 1)
- BCL2A1 (BCL2 related protein A1)
- FTH1 (ferritin heavy chain 1)
- FAM162A (family with sequence similarity 162 member A)
- SERPINF1 (serpin family F member 1)
- HMGA2 (high mobility group AT-hook 2)
- CLGN (calmegin)
- CRIP2 (cysteine rich protein 2)
- CRABP2 (cellular retinoic acid binding protein 2)
- SDC1 (syndecan 1)
- PIP (prolactin induced protein)
- TYR (tyrosinase)
- PLIN2 (perilipin 2)
- HBB (hemoglobin subunit beta)
- CDC20 (cell division cycle 20)
- NQO1 (NAD(P)H quinone dehydrogenase 1)
- GULP1 (GULP PTB domain containing engulfment adaptor 1)
- GM2A (ganglioside GM2 activator)
- PEX11A (peroxisomal biogenesis factor 11 alpha)
- GNPDA1 (glucosamine-6-phosphate deaminase 1)
- NR4A3 (nuclear receptor subfamily 4 group A member 3)
- FADS1 (fatty acid desaturase 1)
- MLANA (melan-A)
- ADM (adrenomedullin)
- SERPINE2 (serpin family E member 2)
- MAPKAPK3 (MAPK activated protein kinase 3)
- 1060P11.3
- SQSTM1 (sequestosome 1)
- GOLGA8A (golgin A8 family member A)
- CPVL (carboxypeptidase vitellogenic like)
- MXI1 (MAX interactor 1, dimerization protein)
- ETS1 (ETS proto-oncogene 1, transcription factor)
- RAB29 (RAB29, member RAS oncogene family)
- EMP3 (epithelial membrane protein 3 (MAM blood group))
- HMOX1 (heme oxygenase 1)
- KLF6 (KLF transcription factor 6)

Decreased expression (27):
GRIA2, IGHD, OXTR, FZD7, IGHM, KRT18, FRY, GBP1, YTHDF1, IFITM1, KCTD12, PTN, GMFG, F3, APBB2, ASNS, IDO1, CYBB, MTCL1, HLA-DQA1, HGF, TPM1, ALOX5AP, SLC6A14, TGFB1,
ZNF512B, IGFBP3
